MAP3K7 knockdown 96h HEPG2
Homo sapiens, Enrichr library L1000 Kinase and GPCR Perturbations

Set type: genes differentially expressed after knockdown, knockout, mutation or overexpression of the named gene
Resource: https://clue.io/

Up-regulated or higher (300):
ABO, ACKR2, ACOX1, ADCK2, ADGRE3, AFF2, AFF3, AGGF1, AHDC1, AKAP17A, AMELY, APC2, ARHGDIG, ARSD, ASCL3, ASIP, ATG10, ATP11A, ATP4A, ATP4B, ATXN2, ATXN8OS, BAIAP2, BCL2, BMP3,
BTN2A3P, BTRC, C5AR2, CACNA1H, CACNB1, CACNG5, CADM4, CBLIF, CCZ1, CD5, CD6, CDK5R1, CEACAM3, CEMP1, CEP250, CHD5, CHPF2, CHRM5, CLDN17, CLN8, CNTN2, CROCC, CRYBB3, CRYBG2, CTC1,
CTIF, CYP2R1, DCAKD, DCLK2, DCP1A, DGCR6L, DISC1, DLGAP4, DLX4, DNAH17, DNAH9, DRC4, DRD5, DSTYK, DTX3, DUS2, DUX4L8, DYRK1B, EDA2R, EEF1AKMT2, ELAC2, EML2, EMX1, EPB41L1, ERC2-IT1,
ESRRB, ESS2, ETV3, EXD2, FAM182B, FBXO42, FBXW4P1, FCHO1, FGFR2, FLOT2, FOXO3, FOXP3, FRMD1, FSTL4, GABRB2, GABRR2, GFOD1, GJA8, GLI2, GPR37L1, GPR45, GPR75, GRIK1, GRIN2A, GRIP1,
GRM6, GSTT4, HCG4B, HCG9, HCRT, HS6ST1, HTR1B, HTR2A, HTR3B, HYDIN, ID2B, IDUA, IL18BP, INE1, IRAK4, IRGQ, ITSN2, IVD, KANSL3, KAZN, KCNA10, KCNC3, KCNE2, KCNF1, KCNIP1,
KCNJ6, KCNQ3, KHDRBS2, KIAA1654, KIF1C, KIR3DX1, KLF17P1, KLHL1, KLHL26, KLHL35, KMT2D, KRT33A, KRT33B, KRT75, KRT85, KTN1, LCMT2, LILRA1, LMTK2, LOC100287483, LOC100288594, LOC100506571, LOC441601, LPAL2, LRRC1,
LRRN2, LUZP1, LY6G6E, LZTR1, MAG, MAN1A2, MAP1A, MAP2K2, MAP3K19, MAPK11, MAU2, MBL1P, MBTPS1, MC3R, MEAK7, MEGF8, MFN1, MGAT5, MIP, MKRN3, MKRN7P, MON1B, MPPED1, MSL3, MT4,
MTF1, MTFR1, MTHFR, MTHFSD, MUL1, MYL9, MYO15A, MYO7A, N4BP2L1, NCR2, NGB, NOL10, NOVA2, NPY4R, NR2E3, NR6A1, OCRL, ODAD2, OPRK1, OPRL1, OR10H1, OR1F1, OR2H1, OR5I1, OSBPL7,
OTUD7B, PAX7, PCDHA3, PCDHB13, PCSK6, PDX1, PGLYRP4, PHAF1, PHKA1, PHLDB1, PLAAT2, PLCB2, PLCD1, PNKP, PNMA3, POM121, PRAMEF11, PRDM2, PRKAR1B, PRR14, PSG1, PSG11, PSG7, PTPN21, RAB3GAP2,
RARB, RBM19, RCVRN, RECQL5, REL, RGR, RGS6, RHO, RSU1, SEC14L5, SEMA4F, SH3GL3, SIGLEC6, SIRT3, SIRT5, SLC24A1, SLC24A2, SLC25A30, SLC26A1, SLC30A3, SLC35E1, SLC4A3, SLC52A1, SLC8B1, SLC9A2,
SMG6, SPIDR, ST20, ST3GAL4, ST3GAL5, STX2, SUOX, SYT12, SZT2, TAF1, TAF11, TAF1C, TAOK3, TBC1D12, TBC1D2B, TBX5, TBX6, TCAF1, TCFL5, TCP10L, TEC, TECPR2, TES, TEX13B, TMEM127,
TMEM238L, TMEM50B, TNFAIP1, TNNI3K, TP53AIP1, TRHR, TRPC2, TULP3, UNC45A, USP22, VPS11, WDTC1, WFDC8, WIZ, WNT2B, WRNIP1, YARS2, ZC3H7B, ZER1, ZFHX2, ZNF197, ZNF614, ZNF74, ZNF816, ZZEF1

Down-regulated or lower (300):
EIF4G2, SMIM2, AP4E1, SMIM8, ZNF471, TOP3A, SPAG7, CSF2, CFAP68, RNH1, SIGLEC8, H2BC3, KCNV2, KIAA0087, MROH9, PTGER3, SGSM3, TRIM66, ATXN2L, THAP11, RPS23, PPY2P, STAMBPL1, GLRA3, MAPKAPK5-AS1,
BSN, PCDHA9, AGBL3, DCTN6, JAK3, EXOSC7, GAD2, P2RX2, RMND5B, RBMXL2, EXTL3, CDKL5, MAGEB3, CFAP410, SIRT1, H2AC16, DGKE, DTYMK, NAGLU, PIK3R4, DKKL1, TTC21B, FBXO5, NUP88, SKA1,
CT62, CDKAL1, CENPO, ALG3, BPNT1, SLC1A6, JPH2, SCRN3, SLC5A12, GMEB2, H3C7, MAST1, FOXD3, LHX5, ADGB, SCLY, H4C4, SOX1, MTNR1B, RPS3A, HNRNPUL2, STEEP1, H3C12, DPF3, GLE1,
HEXA-AS1, HLA-DMA, KLRA1P, NOX3, DUX1, KIAA0509, MCF2L2, SMG7-AS1, NSL1, NMT1, C3orf36, RPL17, RAD51B, PSMB5, ST8SIA2, SPIN2A, RTEL1, RPL13A, MLNR, CELF3, PIAS2, MBD2, GOSR1, THAP9, LHB,
SYCE1L, CHRNB4, XRCC6, FASLG, CHRNB3, NOP56, RRP7A, SART1, WSCD2, GIPR, H4C13, ALLC, EMC9, DPY19L1P1, ADAMTS20, CPLX2, ZNF460, PCDHA10, BRSK2, OPRM1, CNDP2, HIC1, KIAA0319, MYO7B, FBXO24,
PPIA, PPIE, CCDC82, RPL41, RPLP0, SIGLEC1, LDHAL6B, KCNK7, GPATCH4, LOC100129648, PPIAL4A, TMCO1, ANKRD36BP2, LFNG, CCDC144A, CCDC121, LZTS1, CRTAM, OR11A1, ELAVL1, MCMBP, HNRNPH1, LRRC75B, RPS18, KCNAB1,
LINC01558, SLC49A3, FAM149B1, TNKS, COPS7B, TTI2, GPR135, LOC100131532, ZNF674, B4GALT2, ETAA1, TIMELESS, RPL7, KDM4D, BTG4, HOXD9, RBL1, ANP32CP, EWSR1, NOP14-AS1, CADPS, ZNF174, TINF2, GABRA6, NPHP1,
ANKS1B, LBX1, HNRNPA3P1, TEF, PMF1, LOC1720, CMKLR1, LARGE1, CACNA1C, SIK2, FAM13C, TNP1, FOXC2, ANAPC1, CYLC1, LUC7L, SLC25A31, SGPL1, GLRA1, ADGRV1, NUDT7, ZIC4, ATAD5, KCNA2, ADGRB3,
ASB1, DKFZP434C153, FCGR1A, MTMR8, TACR1, DRD2, H2AC4, PSME1, KNL1, RPS20, PIN1P1, GARNL3, H4C2, TRMT9B, KCNJ13, RBM26, H2BC11, PRPS1L1, CDH8, DLGAP1, ZNF771, QTRT2, NEK1, COASY, SLC25A42,
PCDHGC3, CDC14A, MCRS1, OPRD1, PCDHGB6, PGAM1, ATF7IP, PTPRJ, H1-5, ZBTB6, NCAPH2, BUB1, NDUFAF5, DRD3, TIGD6, IQSEC2, HAND2, ZNF208, PAPOLA, PES1, SQSTM1, SUMO1, ZNF234, PXN, CEP152,
GSC2, GHSR, CENPC, SLC66A1, COX11, CAPN11, C2CD5, HIRIP3, PIWIL1, FLVCR2, ARFIP2, LINC00588, GPR85, KCNC2, FGF18, KRT8, TARBP2, OR2J2, SRSF7, OR2F2, RXFP3, TRMU, GRID2, CACNA1G, EEF1A1,
CBLN1, DNAJB12, AKR1A1, AKIRIN2-AS1, RPSA, RPGRIP1L, CEP41, GON4L, RPL30, GFRA2, MINAR1, H2BC15, STXBP2, CLDN9, ATP8B3, CBLB, RRP1, WDR76, OR7A10, RAB7A, KIF24, ZBTB33, LINC00837, E2F1, COQ6
